Organism: Homo sapiens
Source: Enrichr library LINCS L1000 Chem Pert
Set type: genes differentially expressed after treatment with a drug or compound
Resource: https://clue.io/

Up-regulated or higher (62):
MPDZ, BLNK, CD55, PYGL, CLSTN2, AKAP12, PITPNC1, CTSK, ATP9A, MCUR1, SP110, STC2, IFIT1, SH3BGRL, TFF1, MYC, INHBA, MX2, ABAT, HNMT, LY6E, EGR1, SPOCK1, RSAD2, IFITM2,
IFIT3, BNIP3L, RIGI, MYB, RBPMS, SMAD3, SELENOP, IFIH1, PPIC, APPBP2, SERPINB1, CD200, IFITM1, IFI16, THBS2, GMPR, FOXO4, HERC6, TRIM22, USP18, MX1, CDH11, ZFPM2, BPTF, SCUBE2,
IFI27, ASPN, IFI44L, CD47, PLAU, IFITM3, SRGN, SFRP4, SERPING1, CXCL13, BCAS3, SMYD3

Down-regulated or lower (58):
ACSL1, ADIRF, AKR1C1, AKR1C2, AKR1C3, CD1E, CDC25B, DKK1, DOCK4, EPHX1, ETV5, FABP7, FCER1A, FTH1, G6PD, GABRE, GPX3, HEY1, HSD17B10, HSPB8, ID1, ITM2A, KRT18, LTF, MAGEA3,
MAGEA6, ME1, MTMR2, MYBPC1, NAT1, NIBAN1, NQO1, ODC1, POP4, PRDX6, RAB11FIP1, RCAN1, RPS6KA1, S100A7, SDC2, SELENOW, SERPINA1, SFRP1, SHC1, SLC25A14, SLC39A8, SLC7A11, SLCO2A1, SNRPB, SPOCK2,
SST, STAB1, TGFA, TPPP3, TSPYL5, TUBB2A, TUBB4B, YWHAZ

Gene list: LJP008 MCF7 24H-GSK-1059615-0.37
